Gene set: DIS3L2
Species: Homo sapiens
Database: Harmonizome dataset CM4AI KOLF21J CRISPRi Gene Perturbation Atlas
Description: DIS3 like 3'-5' exoribonuclease 2. The protein encoded by this gene is similar in sequence to 3'/5' exonucleolytic subunits of the RNA exosome. The exosome is a large multimeric ribonucleotide complex responsible for degrading various RNA substrates. Several transcript variants, some protein-coding and some not, have been found for this gene. [provided by RefSeq, Mar 2012] (NCBI Entrez Gene Database, 129563)
Set type: gene perturbation
Association: gene-gene perturbation associations by differential expression of gene A following perturbation of gene B
Measurement: gene expression by RNA-seq

Increased expression (223):
SAG, MMD2, FGF9, FGF3, CYP4A22, ITIH2, RNF39, FAM181A, GDF7, LRRC71, IL1R2, MYO1G, LGALS4, RBM44, TAS2R13, ARMS2, LBX2, KCNT1, BTBD16, SDR16C5, WFDC11, AGBL4, LYZL1, TEX36, GABRG1,
GRAP, TGM6, TSPAN1, PADI1, GATA6, PGPEP1L, SLC38A11, ANGPTL3, SERPINC1, OR52I2, MAGEC3, MRGPRX3, CD22, HBM, RNF113B, SYCP2, SPDYE4, PIGZ, HORMAD1, GLUD2, NXPH4, TMEM176A, CYP2E1, TSSK4, CFHR4,
IL22RA2, OR8A1, CFHR3, SERPINA10, OR52H1, FAM187B, SLC5A7, AMTN, HBA2, OR6F1, CXCL16, ULBP1, C9orf152, GNAT3, CYP4F12, CALCA, CLDN5, OTUD6A, PECAM1, IFIT2, GABRA6, MUSK, SSMEM1, OLIG2, SLC15A5,
UCP3, NKX2-5, ZNF503, ZC3H11D, IP6K3, NR5A1, AGAP2, FGB, SPDYE9, DUSP29, AVP, CCDC190, DRD2, ENTPD8, PSKH2, PAGE4, CRACDL, CALHM1, WFDC9, BPIFB1, CAMK2A, CA5A, AKR7A3, TEX13C, CFH,
MZB1, CIMIP2C, LITAFD, TMEM255A, DRC1, LRRN4, GBX2, KCNA2, LIPT2-AS1, IGIP, H3C13, CAPSL, LGALS14, ALDH3A1, TMEM238L, EZHIP, MAP3K19, FAM237B, CLDN16, ALX4, GNG8, ONECUT3, PNLIPRP2, GPR50, TRIM29,
IHH, DBX2, PTGDR, MC5R, PPEF2, NPAS4, PATE2, VCAM1, TMPRSS4, ADRB3, ZP2, SMIM22, PMP2, GCOM1, CXCR6, ALPG, TLE7, POF1B, CSTA, NXNL1, OR56A3, ERICH3, RBMXL2, MRLN, CH25H,
AKR1B15, SQOR, CLDN14, ITGBL1, NPPA, OR14A16, FNDC1, KIAA2012, RNASEL, TIGD6, UCK1, SPEF2, CDH26, CD63, SLA2, FAM24B, PKD2L2, MIDEAS, CRIPTO, ACVR2B, ANAPC2, FTL, ITGAV, SPX, STIMATE,
DYNLT5, KRT10, SOX4, TYW2, LGMN, CYP20A1, UBE2U, BAZ1B, PRICKLE1, WDR88, RPS18, ZNF880, PRKCI, SNAI3, GREM1, DEK, TRPC6, SV2C, CALR3, CCDC138, FAM50A, RMDN2, NPM2, H2AC6, CRAMP1,
RAP2A, ZNF99, LNP1, GAS7, FDXR, NDUFA1, TMX3, GNAZ, SLC16A10, GORASP2, PFAS, LIMD2, PAK1IP1, MFN1, TGM2, SERINC3, TMEM59L, DDX18, H2BC12, C16orf46, OSBPL8, DUSP10, TIPIN

Decreased expression (108):
- HTR1A (5-hydroxytryptamine receptor 1A)
- FGF22 (fibroblast growth factor 22)
- ASMT (acetylserotonin O-methyltransferase)
- SH3BP4 (SH3 domain binding protein 4)
- PRB2 (proline rich protein BstNI subfamily 2)
- PCDHB10 (protocadherin beta 10)
- BTNL2 (butyrophilin like 2)
- CPNE8-AS1 (CPNE8 antisense RNA 1)
- SPATA32 (spermatogenesis associated 32)
- SLC6A12 (solute carrier family 6 member 12)
- IL4I1 (interleukin 4 induced 1)
- CD274 (CD274 molecule)
- TRIM15 (tripartite motif containing 15)
- KCNJ1 (potassium inwardly rectifying channel subfamily J member 1)
- PRDM12 (PR/SET domain 12)
- ETV2 (ETS variant transcription factor 2)
- CHRNB2 (cholinergic receptor nicotinic beta 2 subunit)
- ACRBP (acrosin binding protein)
- GALP (galanin like peptide)
- ISLR2 (immunoglobulin superfamily containing leucine rich repeat 2)
- HTR1E (5-hydroxytryptamine receptor 1E)
- RBM20 (RNA binding motif protein 20)
- SCNN1B (sodium channel epithelial 1 subunit beta)
- TP63 (tumor protein p63)
- CCNI2 (cyclin I family member 2)
- SLC25A34 (solute carrier family 25 member 34)
- DEPP1 (DEPP autophagy regulator 1)
- WNT4 (Wnt family member 4)
- SPACA9 (sperm acrosome associated 9)
- CHRNA6 (cholinergic receptor nicotinic alpha 6 subunit)
- KRT86 (keratin 86)
- MAMLD1 (mastermind like domain containing 1)
- SCIMP (SLP adaptor and CSK interacting membrane protein)
- C2CD4B (C2 calcium dependent domain containing 4B)
- TMEM132D (transmembrane protein 132D)
- MYZAP (myocardial zonula adherens protein)
- C2 (complement C2)
- GPR82 (G protein-coupled receptor 82)
- VSTM2L (V-set and transmembrane domain containing 2 like)
- KLF5 (KLF transcription factor 5)
- TSPOAP1 (TSPO associated protein 1)
- TM6SF2 (transmembrane 6 superfamily member 2)
- FBXO10 (F-box protein 10)
- EPB41L3 (erythrocyte membrane protein band 4.1 like 3)
- HDGFL2 (HDGF like 2)
- DIS3L2 (DIS3 like 3'-5' exoribonuclease 2)
- XPOT (exportin for tRNA)
- ZSWIM1 (zinc finger SWIM-type containing 1)
- MAGEL2 (MAGE family member L2)
- COL4A5 (collagen type IV alpha 5 chain)
- ATR (ATR checkpoint kinase)
- KHDC4 (KH domain containing 4, pre-mRNA splicing factor)
- INPP5A (inositol polyphosphate-5-phosphatase A)
- AKAP6 (A-kinase anchoring protein 6)
- NME8 (NME/NM23 family member 8)
- METTL2A (methyltransferase 2A, tRNA N3-cytidine)
- TMEM131L (transmembrane 131 like)
- GPN2 (GPN-loop GTPase 2)
- GDPD1 (glycerophosphodiester phosphodiesterase domain containing 1)
- PPP2R5B (protein phosphatase 2 regulatory subunit B'beta)
- PIEZO2 (piezo type mechanosensitive ion channel component 2)
- RAD51D (RAD51 paralog D)
- PARP14 (poly(ADP-ribose) polymerase family member 14)
- GJD3 (gap junction protein delta 3)
- ZNF616 (zinc finger protein 616)
- GYPE (glycophorin E (MNS blood group))
- ZNF593 (zinc finger protein 593)
- TMEM185A (transmembrane protein 185A)
- FHIT (fragile histidine triad diadenosine triphosphatase)
- ITPKB (inositol-trisphosphate 3-kinase B)
- SOHLH2 (spermatogenesis and oogenesis specific basic helix-loop-helix 2)
- MRPL39 (mitochondrial ribosomal protein L39)
- PLEKHA8 (pleckstrin homology domain containing A8)
- SUSD2 (sushi domain containing 2)
- CYP2J2 (cytochrome P450 family 2 subfamily J member 2)
- WNT5A (Wnt family member 5A)
- GFER (growth factor, augmenter of liver regeneration)
- HRH3 (histamine receptor H3)
- BCAR3 (BCAR3 adaptor protein, NSP family member)
- GABRA1 (gamma-aminobutyric acid type A receptor subunit alpha1)
- ZC3H8 (zinc finger CCCH-type containing 8)
- MAP2K1 (mitogen-activated protein kinase kinase 1)
- TBCD (tubulin folding cofactor D)
- TMTC4 (transmembrane O-mannosyltransferase targeting cadherins 4)
- MBNL1 (muscleblind like splicing regulator 1)
- DHX58 (DExH-box helicase 58)
- TRIM45 (tripartite motif containing 45)
- TRPM3 (transient receptor potential cation channel subfamily M member 3)
- FGF18 (fibroblast growth factor 18)
- TLE6 (TLE family member 6, subcortical maternal complex member)
- CD164L2 (CD164 molecule like 2)
- CTDSP2 (CTD small phosphatase 2)
- ZNF468 (zinc finger protein 468)
- SH3RF2 (SH3 domain containing ring finger 2)
- ENO2 (enolase 2)
- CPNE9 (copine family member 9)
- MCOLN2 (mucolipin TRP cation channel 2)
- C2CD4C (C2 calcium dependent domain containing 4C)
- RPUSD2 (RNA pseudouridine synthase domain containing 2)
- TPST1 (tyrosylprotein sulfotransferase 1)
- SEC14L4 (SEC14 like lipid binding 4)
- SPIN4 (spindlin family member 4)
- BLMH (bleomycin hydrolase)
- ARNT2 (aryl hydrocarbon receptor nuclear translocator 2)
- SMTNL2 (smoothelin like 2)
- RAB3IP (RAB3A interacting protein)
- ORC5 (origin recognition complex subunit 5)
- DENND1A (DENN domain containing 1A)
